# CRCGN017_MCF10A.TP53.M_24H:H08

Organism: Homo sapiens
Source: Harmonizome dataset Carcinogenome Chemical Perturbation Carcinogenicity Signatures
Set type: small molecule perturbation
Association: gene-small molecule perturbation associations by differential expression of gene following small molecule perturbation
Measurement: gene expression by L1000 assay

p-rosaniline.hcl 33.66 um perturbation at 24 h in MCF10A.TP53.M (Carcinogenome)

Increased expression (1000):
HMOX1, CXCL2, HBA1, PCK2, MTHFD2, SQSTM1, TXNRD1, CARS1, SLC3A2, PYCR1, ATF4, CHAC1, AARS1, TRIB3, GARS1, FYN, SLC1A4, ASNS, ARHGEF2, LOC128125814, SHMT2, PSAT1, GFPT1, GLRX, SARS1,
DNAJB2, ATF3, PHGDH, VSIG2, PMAIP1, CEBPG, INHBE, UBQLN2, ALAS1, MAP1LC3B, CDK19, SLC7A11, TRIB1, LOC102724560, ADGRG1, IER3, ABHD6, IFRD1, SLC6A9, CXCL3, GRB10, SLC30A1, CSRNP2, DDIT4, NIBAN1,
TERF2IP, GTPBP2, YARS1, SIRT1, HBB, MARS1, FOXO4, BTG1, NARS1, CEBPA, ATF6, COG4, OARD1, XPOT, LRRC8D, SLC38A2, H2BC21, NUPR1, CDPF1, EIF4EBP1, FUT1, DNAJC12, GOLT1A, TXLNA, GCC1,
WARS1, CHD1, KDM6B, CYP27B1, LPA, LYPLA1-TCEA1, TES, H1-0, MYLK, UCN, PLGLB2, LARP6, CD55, TIPARP, CEBPD, HMGCL, IGFBP3, ICAM5, SH3BP5, CYP2C8, MAPKAPK5, TIMP2, H2BC6, CDC34, AFM,
FOS, SLC38A4, SAGE1, CCDC92, AIRIM, UBE2Q1, DPYS, CCT6B, SNX6, EGR1, TRAF4, WHR1, ALDH8A1, SYNE2, HGD, ADGRE5, ZC2HC1C, ZSCAN16, SLC75A1, MAMLD1, TERF2, RELB, MMAB, SYNE3, IL1RAPL1,
PYGB, SPATA2L, R3HDM4, SCAND1, SOX3, YIPF3, PPOX, RASL11B, EIF4A2, CCNA1, RAB11FIP2, TRIM58, TAS2R10, BICRAL, NIT1, STAG3, GATA3, KLF11, IGFBP1, GABARAPL1, C1RL, STC2, VNN2, LIN37, ADAM2,
ODR4, NT5E, NOSIP, TRIM2, SRP19, FST, ADGRG3, TRMT1L, SBSPON, ISG20, PF4V1, ARID3A, CCPG1, HBG1, ZNF419, IFT20, NFE2L1, SHC1, HDAC4, MARCHF8, ZZZ3, HYOU1, KCMF1, ANGPTL3, FBLN2,
CBX4, RSF1, KDM4A, SEPHS2, TMCC2, ZFP69B, SLC17A3, METTL25B, RNF113A, EIF2B4, RBCK1, B4GALT3, PRR36, PSORS1C1, CREB5, CNMD, ACTMAP, PROZ, TMEM156, RNF187, IQSEC2, AKR1C4, HS1BP3, CYP21A2, FBN2,
BYSL, INTS6, FCMR, SOCS2, PEDS1, CATSPERB, CDC37L1, TWNK, ATG2B, RTN4, CABP5, HAX1, TRIM31, PSG5, YY1AP1, MAGIX, MKRN1, ZNF674, SGPP2, ALAS2, NR0B1, SLC25A31, ARL8B, ECH1, RRAGC,
GP6, MAT1A, S100A4, COLGALT2, ULBP1, OR7A10, ZNF225, H2BC3, TTBK2, SPSB3, RAP2A, GNGT1, ZNF778, BSG, SIL1, KLRF1, ITIH1, IL1B, CACFD1, EEIG1, ITFG1, B3GALT1, LRAT, RNF103, OXSR1,
FHIT, ADH1A, VAT1, SDC4, HAO2, LITAF, DNAJB9, C6orf89, MLNR, GC, SLC39A14, UBQLN3, NPAS2, NAA60, APOF, MKNK2, PPARGC1B, STX5, MLYCD, CLDN14, ZNF391, ASS1, BIRC2, USP47, KDM4D,
BANP, OMP, CBX6, TRIM8, GON4L, EPB42, FTH1, MT1F, CYSLTR1, G6PC1, DYNC1LI2, AXIN1, ZNF549, RAB29, PIWIL1, SUCO, DDX4, FOXD3, WIPI1, ZNF23, JCHAIN, TTC17, CA6, VPS4B, SLC2A2,
PRR14, E2F5, KDM7A, RPS6KA2, RAB3GAP1, CRISP2, ZNF682, EDEM1, RIOK2, MORC2, TRIM15, GRB7, SCN8A, TSBP1, ZNF343, MXI1, CAB39L, MARF1, EPHA7, YPEL5, DOC2A, RAD17, TOX3, GPATCH3, PXDC1,
ATG101, CDH9, TBL2, CLEC2D, DNAJC4, TNKS, TFAP2A, ZFAND3, CHRM3, MORC1, AICDA, CAPN11, SEC62, SLC25A20, MROH9, SLC4A1, ZNF202, ITIH4, GDI1, IST1, DMRT1, CRELD2, ATP2B1, TLR6, ZNF80,
LCK, CLTCL1, KLHDC4, GLRA3, DCC, DCAF8, TP53BP2, ARL4D, ALDOB, GPKOW, TIMM17B, EIF3G, BCL2L1, NPHP1, BDKRB2, ANKRD11, PGPEP1, SDF2, CSF3R, RFPL1, ZNF81, HSPA1L, KCTD13, LYL1, MCHR1,
RNF41, SERPINF2, HSPBAP1, GSE1, PDE6H, RWDD2A, PDE6C, CYRIA, RBM41, THAP9, INPPL1, STX4, SLC26A1, GYS2, CCL3L3, NLRP4, PLPP2, MYH4, SLC17A2, SERPINA6, WDTC1, BFSP1, TNFRSF17, MRPS18A, BSDC1,
GCM2, TTC4, CD2AP, ABTB2, ACTR8, B3GNT3, RNF146, CELA2B, ROPN1B, GOSR1, GML, BEST1, RHOF, FABP1, H2AC6, PRRC2C, ENAH, ASB8, RRAS2, HBD, ADO, NRBF2, USP3, BFSP2, CHST4,
UPK2, OR1E1, DENND4A, IGF2R, TEX12, AVPI1, LRIT1, NELFA, RB1CC1, ZNF471, ACOXL, ADH6, RIPK1, SAYSD1, ABL1, GRIK4, CNGA1, GUCY2F, CDADC1, CYP4F3, NUP58, CEACAM4, OSBP, CHIC2, GSDMB,
AANAT, PLEKHF1, TNFAIP1, TXNL4B, PIK3R3, WNT11, FGF12, AMH, SPATA17, ACSM2A, HERPUD1, CCDC144A, ZNF140, KCNJ9, ZBTB6, CEP41, HSD3B2, GSC2, ZCCHC8, NR5A1, AMELX, MAP1B, EIF2AK3, ZNF354A, UCMA,
CHRM2, SHISAL1, MMP3, CFAP68, UGT2B4, TCP11, PROSER1, CIRSR, TBPL1, ETAA1, CDCP1, OR10H2, SPSB1, POLR1D, EFL1, GPX2, MS4A3, CRYBA1, SPTA1, CR2, NXPH4, AHSP, KIF24, FAM20B, UPP1,
MT1G, PIGV, CLIP2, DLX4, DNAJC1, TGIF1, PPCS, CABYR, SLC2A4, TNFAIP8L2-SCNM1, HABP2, MBNL2, FRAT1, PFDN2, GID4, ABCA12, GAPDHS, MOSPD1, PRND, ADRA1B, GAGE8, PAH, TRIM49D2, TJAP1, IL24,
ZNF768, TTC21B, EFNA1, HRK, KNG1, GRIK3, ZKSCAN4, CSNK1G3, KRT17, OXTR, CAMLG, KLHDC2, TBCC, SLC20A2, PAX8, BRSK2, GADD45A, PEX5L, KANSL1L, WBP1L, MZB1, NFE2, TIGD6, BCL2L13, NMRK1,
ZNF157, DEDD, SOX5, ACSBG2, SPMAP2, ATXN3L, SMR3B, SNTG2, NPBWR2, FGB, PPM1E, ANP32D, IL7R, UMOD, NRDE2, TAPT1, ZFTA, WNT5B, RDH16, VHL, CFHR5, FCN2, STK38, CYP26A1, RND3,
TREH, PRKN, RAP1GAP, FETUB, AKAP3, TAS2R9, HCRTR1, CERS2, SMR3A, CCNJ, CMAS, PRELID3A, SCN4A, DGKE, ZBTB33, CHRNB4, PPEF2, NLGN1, TF, PSPN, ADARB2, AGXT, KCND1, CYP4F11, PPP4R4,
LTA, PAPOLG, TRAM2, KLRG1, RTL8A, ELOA2, NGRN, ZNF141, PAX7, STXBP2, IFNA8, ADAM29, CACNA1C, MT1H, COMP, WFS1, S100A12, SYNGAP1, QSOX1, RAP1B, PLG, TIMM22, LRRC2, NKIRAS2, CFAP43,
SOX21, PSG3, TM4SF20, SEMA5A, TMEM59, AQP2, DNAJB14, SEMG1, AOC2, PUM1, TBCEL, PON1, SUPT6H, SPO11, CCL20, UGT1A8, PPP2R5A, CHD6, CRBN, BCORL1, MEF2B, BTC, NEUROG3, CMKLR2, OPTN,
PIP5K1C, ZNF780B, SARAF, ZNF235, TSSK1B, AGPAT4, HAO1, DRAM1, NDE1, RPS6KA6, GYPE, VNN1, ADRA1A, TRPC5, RAVER2, KCNV2, PYHIN1, GSG1, CEP63, ALKBH1, ZNF780A, NTRK2, MTHFD2L, AMBP, AZGP1,
NAT8, AGTR2, PLCB1, IRS2, SULT2A1, SLC34A1, LOC128125822, IL26, GDAP2, POU2AF1, ATP8B3, FEM1C, GNAT2, EGF, KLRC4, USH1C, AKTIP, ZBTB3, KRT23, SLC30A4, GJB4, SPICE1, ANKRA2, GCLM, IDUA,
F9, IL12B, PRDM8, EIF2S2, IFNA5, ZNF257, PSG2, FAM13B, LOXL1, USP25, RNF220, ZNF701, KCNN3, DOHH, ABCG1, BTNL2, LYRM1, PSEN1, GRIN2A, BRD2, TNIP2, MTNR1A, FAM110A, GAREM1, MSX2,
FZD7, SYNGR4, LGALS13, KRT36, KIF3B, GGPS1, DACH1, DNAI7, STXBP5L, IFNAR1, TRPV5, PBXIP1, DUSP8, CAMK1G, NSUN7, INPP5J, PTTG2, EMSY, ZNF407, CETN1, ITIH3, SEC63, RHCE, SLC5A12, HSD17B2,
UBE2L6, MOSPD2, TUBAL3, MTRF1, ATXN2L, TET3, CBLN1, ADAM9, SEL1L, FKBP9, GK2, ZNF749, CNNM2, TRPS1, CCDC121, ARHGEF18, GNG13, SLC13A1, TNFSF11, LGALS4, MAP2K5, TSKU, STAU1, SYT13, DNMT3A,
ABHD8, LMBR1L, LDHAL6B, PHF21A, SCGB2A2, AIFM2, CD3E, DRD3, PCDHA6, P2RX2, UBXN7, SPATA6L, FAM222B, MCF2L2, ZNF227, SLC12A1, HTR2A, TMC7, PCDHGA11, BAMBI, MAGEC3, CAMTA2, ERO1B, CYP2E1, OR10H3,
ASCL2, CLUL1, DNAI4, CNPY3-GNMT, ZNF667, EIF1, P3H1, DNM1, IRGC, TNP1, LRP10, RAI14, SMIM40, SLC38A1, UNC5B, UTP14A, FICD, ACSM3, RMND5A, TNFRSF12A, ZRSR2, SPAST, COL9A2, KIF21B, WDR13,
ST8SIA5, TOB2, KCNA2, LCN2, KLF4, WDR19, RGS16, NDRG1, MASP1, GLP2R, PAPPA2, AGBL3, BBX, SLC22A13, NGF, GNL2, RAB8B, PAIP2B, KRT12, TLL2, IMPG1, CNTN1, HAL, CANT1, PRMT8,
HTR6, TMEM39A, SUPT3H, SEMG2, ZCCHC2, ZNF609, PCDHB8, VEGFA, GSTA1, DNASE2B, RABGEF1, ZNF358, TULP2, CYP2C19, TM9SF3, FGA, SERPINB8, CDKN1C, NOTCH1, OR11A1, GFRA4, NR1I3, PTPN4, ZNF688, B3GALT5,
C8B, KNL1, NQO1, ZNF212, LOC100996750, CDH20, STON1-GTF2A1L, PHF20, IL15RA, HGFAC, JADE2, ZNF345, USH2A, WBP4, FNTA, RAP2B, SV2B, NCOA3, ACOX2, MLLT1, ANKRD37, MNDA, CDKL3, PNRC1, NSD3,
BIRC3, JPH3, DCAF11, PRSS50, CDH8, RAD50, RUBCNL, TNN, GTPBP10, UFM1, RHBDL1, ARG2, IQCB1, AMIGO2, B3GALT4, DENND2D, MOCOS, NBPF3, OSBP2, OSGIN2, SORCS3, CCR9, PLA2G2F, INHA, BRDT,
MAGEB3, SOX30, PPFIBP2, ANKS1B, RIPOR2, APMAP, SPATA1, MFSD6, SYF2, IL4, FLOT1, PGAP3, MCL1, CYP2C9, OR2S2, PGK2, PLPP3, PRM2, FAABTP, GOLGA1, CCDC87, GPR135, SALL1, FAM135A, NTN1,
FEZF2, PRKAA2, PRSS16, BMAL1, OCM2, HHLA1, BRD1, LPAR2, ADAMTS5, BAZ2B, KRT35, AIPL1, HMGCS2, SERPINA7, THAP3, TEX14, ZNF214, LECT2, H2AC19, TECPR2, CTF1, MAFG, OSGIN1, TESMIN, CCDC70,
SLC2A11, DMPK, CLEC4M, ELL2, ZBTB10, TWF2, FAM13C, IL11, CYP19A1, LILRB5, CYLC2, HSPB3, CCL22, UBR4, ATG14, CMA1, GNRH1, FSCN2, FAM168B, UFC1, PPIL6, KRT81, GRK5, SNW1, SPAG7

Decreased expression (654):
MSMO1, POLE2, TCTA, UQCR10, TARBP1, HMGCS1, MRPL12, HOXA5, HSD17B11, PCNA, OXCT1, C1QBP, PARP1, COG7, FABP5, DCK, UBE2C, MCM6, CDC45, TMEM109, SUV39H1, INSIG1, SNRNP25, GINS2, ALDOC,
SH3D19, RPA3, MCM5, TUBB6, CCNA2, MAPK13, KIF20A, NUP85, MCM3, ECD, POLA2, NUSAP1, PYGL, PAFAH1B3, GYS1, CDK1, IDI1, TRIP13, PSMG1, CD58, LDHD, MCM10, NSDHL, POLA1, PCBD1,
FXN, FEN1, RSU1, MRPS16, MCM4, DUT, LRIG1, ERCC6L, RFC3, PSRC1, MAD2L1, TMEM50A, DTL, HMGCR, NCAPH, POP5, DNAJC15, HDAC2, NEIL3, ATP5MC1, CRYZ, SDHAF3, CSE1L, MYBL2, CENPM,
MRPL16, ZDHHC6, CENPI, SPC25, UBR7, SS18L2, CDC20, MCM7, BACE2, NLRP2B, PARP2, NAT10, AURKB, WDR77, NME4, CYP51A1, GINS1, NCAPG2, ASF1B, POLR2L, SRSF2, NCAPD3, BAG3, TOP2A, KIF11,
TCERG1, CDC6, CPNE3, FANCI, MSH2, SOAT2, NDUFB6, CETN2, TRAP1, POLR2K, IGFBP7, DLGAP5, VRK1, UNG, CYCS, PFAS, HJURP, CDCA3, TSPAN6, APOO, BHLHE40, STMN1, HOXA4, MLH1, SYPL1,
DHFR, PRC1, BZW2, OIP5, PRDX4, PAGR1, NT5DC2, NDUFB2, MAPKAPK3, SNRPA, SQLE, NUP205, SUCLG2, ITGAE, IARS2, DSN1, SMYD2, ACOT9, RAB27A, SDHB, DBF4, CENPX, PGM1, FDFT1, PAXIP1,
LSM6, CHAF1B, TXNDC9, ATP13A2, HSPB1, ACACA, ELOVL6, POLE3, HADH, NME1, SNRPD2, LAGE3, PDHA1, MRPL39, SNRPG, HNRNPA3, TEX10, MYCBP, ATP5MC3, TUBA1B, SNRPE, OXA1L, TUBB4B, GTF2A2, COQ3,
GTPBP8, DNMT1, POLD1, LSM3, DHCR7, CHEK1, HSD17B7, ARPC1A, HSPE1, INPP5F, RPP30, PSMB3, COX16, SRSF3, CCNF, SIVA1, GINS3, BCS1L, ABCE1, SCML2, ELAC2, CENPN, GFUS, TMEM14A, GMPPB,
RBM14-RBM4, PRPF4, DERA, LBR, FIS1, SCCPDH, NUP62, B4GAT1, HAT1, TMX1, NUTF2, GPAA1, PCYT2, BLVRA, ORMDL2, NUP107, PRCP, TMPO, PCLAF, RRM1, THEM6, DLAT, NDUFA8, DNAJC9, RFC4,
PDSS1, DDX39A, TIMM8B, DDTL, ANAPC15, NUP93, MTHFD1, IPO4, KIF14, CENPU, SELENOT, ANO10, NELFCD, RACGAP1, TK1, NDUFA3, SKIC8, AKT1, MYO5C, MRPS7, MRPL17, DECR1, MIS18A, KIF23, LAS1L,
ZNF274, PEX3, SESN1, CDCA4, TCTN1, BORCS8, RFC5, C2CD5, UXT, TUBA1C, UBAP2L, GALNT11, POLR3K, ELP5, XPNPEP1, SHQ1, DONSON, XPO1, HMGN2, IDE, NDUFAF3, TTC27, RTL10, FASTKD5, RAD51AP1,
SNRPA1, CA9, PCMT1, METTL9, IFT25, DSCC1, YWHAH, GET1, BAALC, MDH1, RUVBL2, PSMA2, MVD, SLC25A13, THOC7, HPRT1, TIMELESS, CYP20A1, HOXA7, ACSL3, MICA, NDUFA1, PKIA, ABHD11, VANGL1,
FN3KRP, SF3B3, SIGMAR1, RAB33B, COQ2, POLK, MGST2, SETMAR, ENG, SARS2, POLR2F, RMI1, ACLY, DTYMK, UBA3, FASTKD3, LMBR1, SLC25A10, LYRM2, SDHD, SLC39A4, EED, SCML1, PIK3R4, BARD1,
GORASP1, SELENOW, EIF4E, CHAF1A, ZDHHC24, NXT1, KIF15, HACD2, CEP192, LSM5, BSPRY, CERS1, CCNB1, NUP88, PLK1, DNAAF5, SEC23A, HERC6, NDUFB3, ZFYVE21, HNRNPR, RBBP4, RBMX, SRMS, CRTAP,
DHRS11, CGREF1, PUS7, SLC25A40, MAP3K6, PRKDC, ZWINT, CENPS-CORT, ACYP1, MRPL11, TOMM22, LRRC40, HNRNPUL1, BCL7C, CD320, PYCR3, BCAP29, ACOD1, PSMD1, TTK, STAU2, MPPED2, RPS6KA4, NUDT1, TRA2B,
MRPL3, EXO1, STOML2, NME2, SNRPF, STIL, TLCD3A, TUBB, COX17, NDUFS3, NASP, NNT, KDM1A, GRWD1, PGAM4, FIRRM, ANXA2, FBXO5, PHKB, SIRAL2, UTP20, MLEC, PXMP4, SRI, SPAG16,
MXRA7, YKT6, UBB, ESRP2, TMEM106C, HSD17B12, CYREN, GRSF1, PINLYP, ALDH1A3, LCMT2, APEH, GLO1, MCMBP, NIT2, ELAVL1, ZWILCH, ABHD2, APPL1, FASN, MRPL23, SHPK, YEATS4, TMEM126B, FOSL2,
RBMS1, KIF18B, CKLF-CMTM1, LAPTM4B, CS, DFFB, TUBA3C, NDUFS1, NUP54, SUPT16H, FOXM1, SPDL1, SRRM1, WDR70, EPHB2, NUP43, NDUFA7, ATP5PF, PMS1, ANP32E, DPY19L4, CKAP2, CHEK2, ATAD3A, TRMT5,
GYG1, MRPS27, ACSL5, SREBF2, KIF20B, SRSF1, CYB561D2, GGA2, FKBP1A, CBR3, RFK, SPINK2, SLC25A1, ANAPC1, PDHB, ADISSP, GALNT1, POLE, BRCA1, PAQR4, HSDL2, ATRIP, PGRMC1, ATP5MF, TM2D3,
SLC2A6, WDR76, SELENOF, HOXA10-HOXA9, SNU13, ANOS1, TMEM14B, TMCO1, CYFIP1, TMEM160, RUSC1, PTPRN2, NPY, PSIP1, MSH6, CHCHD7, PXMP2, FAH, CD34, ALG9, KDM5D, HMGN1, HEBP2, GSTO1, CLN6,
TUBA1A, DARS2, XRCC5, SCARA3, TMEM9B, LILRB4, PRKCD, NUP155, RBM12, NENF, COX5A, SHCBP1, CEP55, NUP160, TP53RK, KNTC1, MRPS2, HNRNPD, ATP2C1, MELK, LY6D, ELOC, TRH, EPHX3, TPX2,
AMDHD2, GPX7, BCLAF1, SUB1, SCD, NUP133, TOPBP1, UBE2N, DHRS7, EPM2AIP1, MKI67, GNA12, ARMCX5, PRPF31, TOMM6, GTF2H5, AKR7A2, DMAC2L, COPS6, FANCG, ZNF207, GTF3C4, FPGS, INTS3, HSPA8,
RFC2, STK25, PLSCR1, HNRNPL, TMEM243, RABL6, PAICS, GPR88, SOX15, LMNB1, FAM111A, ITGB1BP1, RPH3A, RAI1, ASPM, FKBP3, RBBP7, LAMP5, NUBPL, NCAPD2, TIMM10B, GGH, ZMYM1, PPA2, SEM1,
NAP1L4, CENPA, ARHGDIB, POLD2, PARVB, MYO19, MGA, TMEM168, BIRC5, SLIRP, NHP2, HAUS4, ABHD10, BBS1, HNRNPA2B1, IMMT, COX5B, PARPBP, LDLR, RMDN1, GNG10, RSRC1, SEC61A2, GSTA4, MRPS35,
CDKN3, SCAMP2, ACADL, TCOF1, GINS4, RRM2, PDCD5, NSMCE4A, HMGB2, OAS3, C1QTNF3, DPP3, CCT6A, TDP1, PTGER4, TSPAN4, NDUFC1, LINC02762, DPYD, SLC25A24, HSPA14, KBTBD4, CCP110, CBX3, VCP,
HAUS7, RTF1, PGAP2, DMAC2, CLN5, PSMD14, SEPTIN8, PRMT1, CHORDC1, PSMD3, ALG6, BAHCC1, DDX46, SSBP1, BTG3, CASZ1, ODAM, CDK4, U2SURP, ANGPT1, ZFHX4, CHPT1, SMYD3, PCCB, CRIPT,
UCKL1, ORC6, GCSH, NOL8
